# BRD-K20755323_-666_HT29_24.0_h_40.0_um

Organism: Homo sapiens
Source: Harmonizome dataset LINCS L1000 CMAP Signatures of Differentially Expressed Genes for Small Molecules
Set type: small molecule perturbation
Association: gene-small molecule associations by differential expression of gene following small molecule perturbation
Measurement: gene expression by L1000 assay

Increased expression (66):
- TRIM13 (tripartite motif containing 13)
- CAMK2N1 (calcium/calmodulin dependent protein kinase II inhibitor 1)
- CAMSAP2 (calmodulin regulated spectrin associated protein family member 2)
- CPE (carboxypeptidase E)
- LPAR6 (lysophosphatidic acid receptor 6)
- AKR1C1 (aldo-keto reductase family 1 member C1)
- GSTA1 (glutathione S-transferase alpha 1)
- IFNAR1 (interferon alpha and beta receptor subunit 1)
- CAST (calpastatin)
- OSBPL10 (oxysterol binding protein like 10)
- DHRS3 (dehydrogenase/reductase 3)
- SCGB1D2 (secretoglobin family 1D member 2)
- COLEC12 (collectin subfamily member 12)
- TIPARP (TCDD inducible poly(ADP-ribose) polymerase)
- AHNAK2 (AHNAK nucleoprotein 2)
- BEX4 (brain expressed X-linked 4)
- NVL (nuclear VCP like)
- SNAI2 (snail family transcriptional repressor 2)
- UBE2L6 (ubiquitin conjugating enzyme E2 L6)
- RNASE1 (ribonuclease A family member 1, pancreatic)
- RCBTB2 (RCC1 and BTB domain containing protein 2)
- SDC4 (syndecan 4)
- DKK3 (dickkopf Wnt signaling pathway inhibitor 3)
- EPAS1 (endothelial PAS domain protein 1)
- NPIPB3 (nuclear pore complex interacting protein family member B3)
- FN1 (fibronectin 1)
- 1060P11.3
- SCGB1A1 (secretoglobin family 1A member 1)
- GLRX (glutaredoxin)
- TESK1 (testis associated actin remodelling kinase 1)
- PIK3CA (phosphatidylinositol-4,5-bisphosphate 3-kinase catalytic subunit alpha)
- FGG (fibrinogen gamma chain)
- MICALL1 (MICAL like 1)
- RFNG (RFNG O-fucosylpeptide 3-beta-N-acetylglucosaminyltransferase)
- GJA1 (gap junction protein alpha 1)
- LMO3 (LIM domain only 3)
- GRB7 (growth factor receptor bound protein 7)
- CLEC2B (C-type lectin domain family 2 member B)
- CDK14 (cyclin dependent kinase 14)
- SLC7A5 (solute carrier family 7 member 5)
- CELSR1 (cadherin EGF LAG seven-pass G-type receptor 1)
- CP (ceruloplasmin)
- XIST (X inactive specific transcript)
- AKR1C2 (aldo-keto reductase family 1 member C2)
- ARNT2 (aryl hydrocarbon receptor nuclear translocator 2)
- CRELD2 (CRELD disulfide isomerase 2)
- NUCB2 (nucleobindin 2)
- VEGFA (vascular endothelial growth factor A)
- DENND1B (DENN domain containing 1B)
- PLA2G4A (phospholipase A2 group IVA)
- FOXF2 (forkhead box F2)
- CLIC5 (CLIC family member 5)
- PLEKHM1 (pleckstrin homology and RUN domain containing M1)
- SLC6A8 (solute carrier family 6 member 8)
- SMAD3 (SMAD family member 3)
- CPA3 (carboxypeptidase A3)
- ZNF395 (zinc finger protein 395)
- CD9 (CD9 molecule)
- AZGP1 (alpha-2-glycoprotein 1, zinc-binding)
- AMIGO2 (adhesion molecule with Ig like domain 2)
- CNN3 (calponin 3)
- RGCC (regulator of cell cycle)
- CD55 (CD55 molecule (Cromer blood group))
- CYP4B1 (cytochrome P450 family 4 subfamily B member 1)
- PTPRO (protein tyrosine phosphatase receptor type O)
- RTN2 (reticulon 2)

Decreased expression (21):
RAD23B GCA ENOSF1 DKK1 ID2 CDH2 CCNG1 RPS4Y1 ABAT SESN1 TENT5A SCYL3 EPCAM MRPS30 FAR2 RGS2 SLC27A2 FAM171A1 PRKACB PROM1 TCN1
